CRCGN012_HEPG2_24H:E10
Homo sapiens, Harmonizome dataset Carcinogenome Chemical Perturbation Carcinogenicity Signatures

kynurenic-acid 2.64 um perturbation at 24 h in HEPG2 (Carcinogenome)

Set type: small molecule perturbation
Association: gene-small molecule perturbation associations by differential expression of gene following small molecule perturbation
Measurement: gene expression by L1000 assay

Increased expression (60):
- HERC6 (HECT and RLD domain containing E3 ubiquitin protein ligase family member 6)
- UBQLN2 (ubiquilin 2)
- ADRB2 (adrenoceptor beta 2)
- DNAJB2 (DnaJ heat shock protein family (Hsp40) member B2)
- NFATC4 (nuclear factor of activated T cells 4)
- CHN1 (chimerin 1)
- RPL39L (ribosomal protein L39 like)
- PRR15L (proline rich 15 like)
- E2F2 (E2F transcription factor 2)
- HOXA10 (homeobox A10)
- P4HTM (prolyl 4-hydroxylase, transmembrane)
- KCNK1 (potassium two pore domain channel subfamily K member 1)
- PLSCR1 (phospholipid scramblase 1)
- IFIT1 (interferon induced protein with tetratricopeptide repeats 1)
- HSPA1A (heat shock protein family A (Hsp70) member 1A)
- EPHB2 (EPH receptor B2)
- PFKL (phosphofructokinase, liver type)
- DRAP1 (DR1 associated protein 1)
- IGFBP3 (insulin like growth factor binding protein 3)
- INSIG1 (insulin induced gene 1)
- IFI44L (interferon induced protein 44 like)
- NOSIP (nitric oxide synthase interacting protein)
- DDX60 (DExD/H-box helicase 60)
- IDE (insulin degrading enzyme)
- PARP1 (poly(ADP-ribose) polymerase 1)
- ISG15 (ISG15 ubiquitin like modifier)
- MX1 (MX dynamin like GTPase 1)
- OAS1 (2'-5'-oligoadenylate synthetase 1)
- SMAD3 (SMAD family member 3)
- DYNLT3 (dynein light chain Tctex-type 3)
- MAP3K4 (mitogen-activated protein kinase kinase kinase 4)
- IFI6 (interferon alpha inducible protein 6)
- IFI44 (interferon induced protein 44)
- OAS2 (2'-5'-oligoadenylate synthetase 2)
- CCNH (cyclin H)
- DENND2D (DENN domain containing 2D)
- HERC5 (HECT and RLD domain containing E3 ubiquitin protein ligase 5)
- ATP11B (ATPase phospholipid transporting 11B (putative))
- AOC1 (amine oxidase copper containing 1)
- GRWD1 (glutamate rich WD repeat containing 1)
- YIPF5 (Yip1 domain family member 5)
- OAS3 (2'-5'-oligoadenylate synthetase 3)
- PPARG (peroxisome proliferator activated receptor gamma)
- KDELR1 (KDEL endoplasmic reticulum protein retention receptor 1)
- OASL (2'-5'-oligoadenylate synthetase like)
- IGFBP4 (insulin like growth factor binding protein 4)
- GSTZ1 (glutathione S-transferase zeta 1)
- IFIT3 (interferon induced protein with tetratricopeptide repeats 3)
- OXCT1 (3-oxoacid CoA-transferase 1)
- SH3D19 (SH3 domain containing 19)
- IFI35 (interferon induced protein 35)
- ZC4H2 (zinc finger C4H2-type containing)
- JADE2 (jade family PHD finger 2)
- IL19 (interleukin 19)
- XAF1 (XIAP associated factor 1)
- CHEK2 (checkpoint kinase 2)
- ABCC5 (ATP binding cassette subfamily C member 5)
- STK10 (serine/threonine kinase 10)
- LRP3 (LDL receptor related protein 3)
- HDGFL3 (HDGF like 3)

Decreased expression (36):
DNAJA3, MAPK13, SLC7A5, MRPS2, PCCB, PCNA, SLC5A6, KDM3A, DUSP6, ST6GALNAC2, NVL, TRIB3, MAP7, TLCD3A, DHRS7, TCTN1, RPIA, TES, PEG10, HSD17B11, FIS1, EGF, LDHD, CHMP4B, BRINP2,
ITGB1BP1, PCK2, FCHO1, GNAS, DNM1L, PKIG, NLRP4, CNDP2, DENND5A, TBC1D10C, OTOR
